# HD Grade 0 Markers In Human Frontal Lobe BA4 (HG-U133B) GSE3790

Organism: Homo sapiens
Source: Enrichr library HDSigDB Human 2021
Set type: gene signatures collected for Huntington's disease research
Resource: https://www.hdinhd.org/

Genes (73):
ABTB1, ADCY1, AGAP3, AP2A1, ARFGAP1, ARHGEF12, BACH1, CD244, CEP152, CLEC2D, CLHC1, CLIP3, CLN8, COL6A6, DDI2, DIPK1B, DNAJC27, EBF3, ELF3, FAM217A, FBXL16, FLYWCH1, GATA5, GCLM, GJC1,
HID1, IGSF5, KIF26A, KIFC2, KMT2E, LRRC4B, LRRFIP2, NADSYN1, NXF3, NXPE3, PARVG, PKHD1, POLDIP2, PROKR2, PRR5L, PSPH, PTPN5, PWWP3A, RAPGEF1, RASSF6, RBM17, RHBDD2, RTN4RL2, SAV1, SCN8A,
SELENOO, SH3GLB2, SPG7, SPTBN4, STOX2, STYX, SULF2, TANGO2, TMEM116, TMEM121, TMEM165, TMEM43, TMEM50B, TMPO, TNRC6A, TTLL3, TTYH3, UBALD2, USP30, VPS54, ZDHHC5, ZNF597, ZNF777

Study: GSE3790
